# IRF1

Organism: Homo sapiens
Source: Harmonizome dataset CM4AI KOLF21J CRISPRi Gene Perturbation Atlas
Set type: gene perturbation
Association: gene-gene perturbation associations by differential expression of gene A following perturbation of gene B
Measurement: gene expression by RNA-seq

interferon regulatory factor 1. IRF1 encodes interferon regulatory factor 1, a member of the interferon regulatory transcription factor (IRF) family. IRF1 serves as an activator of interferons alpha and beta transcription, and in mouse it has been shown to be required for double-stranded RNA induction of these genes. IRF1 also functions as a transcription activator of genes induced by interferons alpha, beta, and gamma. Further, IRF1 has been shown to play roles in regulating apoptosis and tumor-suppressoion. [provided by RefSeq, Jul 2008] (NCBI Entrez Gene Database, 3659)

Increased expression (214):
PADI4, CST11, BMP8A, SIGLEC9, CEP152, XCL1, ALPK2, SPRR1B, OTUD6A, GFPT1, PCDH8, PTH2, AFM, MYBPHL, CEMP1, MAP3K7CL, ZNF503, NXPH4, OR2A42, GLUD2, RAB1B, GPR151, RGPD4, RGPD3, ANXA2R,
PSD2, GHRH, APOA1, IRX1, ICAM2, ZNF648, GPR179, GPR17, OR5A1, EVPL, TREML2, BHMT2, TAS2R13, MPL, PRDM13, OR4D9, RPEL1, REM2, ITIH6, IL37, SBK3, SPATA31H1, MGAT4D, TAF9B, CEACAM8,
PROX2, TREX2, SYT15, SMCP, ROPN1, STARD6, MYH7, KY, H2BK1, H3-7, SMIM31, H3C3, SEPTIN12, H2AC1, DUSP29, CABCOCO1, CCN5, PTH, VCX3A, ALG10B, DMP1, GGT6, KLHL33, PCDHA8, CAPN14,
GAGE2A, PRKAG3, ZNF99, WEE2, PTGDR2, GOLGA6L4, CNTFR, NR0B1, CCR1, MYOC, OR2L2, KLRF2, RUNX3, TLR7, OVOL3, NTRK2, OR52N4, PKDREJ, NIPAL4, MAB21L1, CYS1, WNT7B, P2RY13, IL40, CHI3L2,
SLC6A17, LCN1, APLNR, MRLN, CT55, OR56A4, OTC, SYNE3, BTNL9, AQP7, FBXO47, EGR2, GPR142, ADCY4, LAMB4, TM4SF19, CXorf58, TTC24, GOLGA8R, LRRC24, NMBR, MOS, HK3, HLA-DQA1, SLCO2B1,
FGG, ITGB5, SLC17A8, TG, IP6K3, MYF6, GPR50, OSR2, NAT16, TGM6, AGR3, ITGAM, KCNJ16, APOL1, ANGPTL5, SHOX, WDFY4, POU3F3, PATE2, LST1, MMP13, SLITRK6, HTR4, CHRFAM7A, PRSS51,
SCGB1A1, TOP1, ELF4, DNAAF19, HCFC1R1, PCMTD2, BNIP2, SFT2D1, RNF166, LINC02798, RBBP5, ALK, JMY, AGPAT1, MIS18BP1, CHD1L, PGPEP1, TMPRSS9, SCG2, MRPL40, UNC93A, MPP4, CPXM1, GLIPR1, HIP1,
PAFAH2, ZBED8L, SOS2, TLR5, PANO1, RRM2, NR2E3, TLCD3A, RINT1, UBR7, MACIR, MCF2, GOLGA6C, LOC122526780, TMPRSS2, GPAM, IST1, RPL31, ADAM19, NCK1, RUFY3, ZFP30, KIF18A, PAMR1, PLK5,
ARL6, PCTP, PINK1, TRAPPC12, POU3F1, GEMIN8, PRXL2B, ZNFX1, SLC1A5, NOL6, IGSF9, EVC, ANKRD61, ZNF16

Decreased expression (106):
- FAIM (Fas apoptotic inhibitory molecule)
- ADRA1A (adrenoceptor alpha 1A)
- PCDHGA8 (protocadherin gamma subfamily A, 8)
- RASAL1 (RAS protein activator like 1)
- CYP4X1 (cytochrome P450 family 4 subfamily X member 1)
- CYTIP (cytohesin 1 interacting protein)
- MID2 (midline 2)
- VMP1 (vacuole membrane protein 1)
- ADRA2B (adrenoceptor alpha 2B)
- ITGA2B (integrin subunit alpha 2b)
- GPRIN2 (G protein regulated inducer of neurite outgrowth 2)
- HIGD1C (HIG1 hypoxia inducible domain family member 1C)
- ICAM5 (intercellular adhesion molecule 5)
- CD86 (CD86 molecule)
- ROM1 (retinal outer segment membrane protein 1)
- EPO (erythropoietin)
- INHBC (inhibin subunit beta C)
- GJA4 (gap junction protein alpha 4)
- ITGBL1 (integrin subunit beta like 1)
- SFTPB (surfactant protein B)
- GPAT2 (glycerol-3-phosphate acyltransferase 2, mitochondrial)
- LCN12 (lipocalin 12)
- CD300A (CD300a molecule)
- SLC6A3 (solute carrier family 6 member 3)
- PCDHB9 (protocadherin beta 9)
- LRRD1 (leucine rich repeats and death domain containing 1)
- GJD3 (gap junction protein delta 3)
- DENND6B (DENN domain containing 6B)
- EPPIN (epididymal peptidase inhibitor)
- GSTT2 (glutathione S-transferase theta 2 (gene/pseudogene))
- OIT3 (oncoprotein induced transcript 3)
- ETV7 (ETS variant transcription factor 7)
- CDC20B (cell division cycle 20B)
- PRTN3 (proteinase 3)
- SPATA22 (spermatogenesis associated 22)
- CDK20 (cyclin dependent kinase 20)
- LY6G6D (lymphocyte antigen 6 family member G6D)
- CCDC170 (coiled-coil domain containing 170)
- HPX (hemopexin)
- OAZ3 (ornithine decarboxylase antizyme 3)
- SLC7A9 (solute carrier family 7 member 9)
- BTNL8 (butyrophilin like 8)
- ANKRD55 (ankyrin repeat domain 55)
- PRR4 (proline rich 4)
- CCDC121 (coiled-coil domain containing 121)
- SPDL1 (spindle apparatus coiled-coil protein 1)
- HTRA3 (HtrA serine peptidase 3)
- PCDHGB7 (protocadherin gamma subfamily B, 7)
- BCAS3 (BCAS3 microtubule associated cell migration factor)
- FCHO2 (FCH and mu domain containing endocytic adaptor 2)
- ZNF549 (zinc finger protein 549)
- PKD1L3 (polycystin 1 like 3, transient receptor potential channel interacting)
- ANKRD49 (ankyrin repeat domain 49)
- PNMA8C (PNMA family member 8C)
- DPYSL5 (dihydropyrimidinase like 5)
- TCEANC (transcription elongation factor A N-terminal and central domain containing)
- WDTC1 (WD and tetratricopeptide repeats 1)
- TTLL5 (tubulin tyrosine ligase like 5)
- LEFTY2 (left-right determination factor 2)
- RASSF6 (Ras association domain family member 6)
- PP2D1 (protein phosphatase 2C like domain containing 1)
- PZP (PZP alpha-2-macroglobulin like)
- NBEA (neurobeachin)
- NPAS2 (neuronal PAS domain protein 2)
- TCEANC2 (transcription elongation factor A N-terminal and central domain containing 2)
- USP13 (ubiquitin specific peptidase 13)
- NT5C2 (5'-nucleotidase, cytosolic II)
- EHMT2 (euchromatic histone lysine methyltransferase 2)
- FANK1 (fibronectin type III and ankyrin repeat domains 1)
- CDK18 (cyclin dependent kinase 18)
- ABCB9 (ATP binding cassette subfamily B member 9)
- OBSL1 (obscurin like cytoskeletal adaptor 1)
- OSBP2 (oxysterol binding protein 2)
- JPT1 (Jupiter microtubule associated homolog 1)
- RAB17 (RAB17, member RAS oncogene family)
- IL6ST-DT (IL6ST divergent transcript)
- NCCRP1 (NCCRP1, F-box associated domain containing)
- WDR77 (WD repeat domain 77)
- GRTP1 (growth hormone regulated TBC protein 1)
- NMB (neuromedin B)
- SLC61A1 (solute carrier family 61 member 1)
- MICOS10 (mitochondrial contact site and cristae organizing system subunit 10)
- CELF5 (CUGBP Elav-like family member 5)
- VPS29 (VPS29 retromer complex component)
- CPT1B (carnitine palmitoyltransferase 1B)
- RAB42 (RAB42, member RAS oncogene family)
- FOSL2 (FOS like 2, AP-1 transcription factor subunit)
- TMCO6 (transmembrane and coiled-coil domains 6)
- DEPDC1B (DEP domain containing 1B)
- FBXL22 (F-box and leucine rich repeat protein 22)
- FOXM1 (forkhead box M1)
- CHST3 (carbohydrate sulfotransferase 3)
- PLK3 (polo like kinase 3)
- PHC1 (polyhomeotic homolog 1)
- ST6GALNAC5 (ST6 N-acetylgalactosaminide alpha-2,6-sialyltransferase 5)
- HDAC4 (histone deacetylase 4)
- IER5 (immediate early response 5)
- SMARCAD1 (SNF2 related chromatin remodeling ATPase with DExD box 1)
- ZC3H7B (zinc finger CCCH-type containing 7B)
- MAK16 (MAK16 homolog)
- ASB7 (ankyrin repeat and SOCS box containing 7)
- PLEKHA7 (pleckstrin homology domain containing A7)
- RBBP6 (RB binding protein 6, ubiquitin ligase)
- CFAP251 (cilia and flagella associated protein 251)
- STXBP4 (syntaxin binding protein 4)
- WDR13 (WD repeat domain 13)
